Up-regulated Proteins In Cerebrospinal Fluid Of 5 Wk R6/2 Mice PXD004973
Homo sapiens, Enrichr library HDSigDB Human 2021

Set type: gene signatures collected for Huntington's disease research
Resource: https://www.hdinhd.org/

Genes (44):
ABHD14B ACAD9 ADAMTS3 ATP5MK CCT6A CFI CHD8 CP DENND5B DNAH11 DSP EIF2S3 EIF2S3B ELAVL2 ELAVL4 FBLN5 FRMD6 HNRNPM INPP4B ITIH1 ITPR1 ITPR3 KRT1 KRT2 LAMA4
LGALS3BP LRP1 LY6H OPCML PIK3IP1 PLVAP PMCH PMCHL1 PMCHL2 PPARGC1A PPIL2 PRRT3 RABGGTA RELN RNASE4 SEMA6D SORL1 SPOCK1 SYNE1
